Gene set: H2A Isoforms Interplay Wi38 Siz1-Siz2 GSE131574 1
Species: Homo sapiens
Database: Enrichr library RNAseq Automatic GEO Signatures Human
Study: GSE131574
Set type: genes differentially expressed between conditions of a GEO RNA-seq study

Up-regulated or higher (250):
SLC35D1, RPS3AP6, KRT8, ARRDC4, MAPK11, GRAMD4, IQSEC1, MFN2, CAPS, SSX2IP, CLEC3B, CELSR3, STXBP5, LRRC32, AMIGO3, DPY19L4, TOB1, AKAP6, KLF3, GDPD5, IL3RA, ADAMTS3, ZNF746, GPR158, AK3,
AC006011.4, SERINC2, GATA6, TMEM231, CASTOR1, HMGCL, KCNJ2, PTPRQ, BEX4, LRP5, TDRP, PIWIL4, SCX, RRAGB, FBXO28, DUSP22, HES6, KANK3, MELTF, MKNK2, KIT, SLC4A3, ATF2, RAP2B, ITM2B,
NPM2, TRIM36, MEGF9, CYTH3, PPP1R26, ADM2, NOTCH1, HTRA1, MSRB3, ZBTB44, GDF6, TEAD4, ZMAT3, LYSMD3, PANK3, MEST, FZD8, AXIN2, HS1BP3, CDK20, AGPAT3, SLC6A8, CCPG1, AC004057.1, SERPINE2,
NUDT7, CCDC191, CCDC51, KANK2, CMKLR2, MTHFR, DISC1, ATOH8, SDSL, AGTRAP, SLC45A4, RP11-5A19.5, IFNGR1, MFAP2, FER1L4, FAM217B, NDUFA7, TNXB, PCMTD2, ERG28, NDUFC2, NUDT14, SPRY1, CHST3, FAM171A1,
SKAP2, HSPA13, CCDC188, LAMP1, SEMA4C, EPHA4, SLC30A7, FGL2, JAG2, CAV2, HS3ST3B1, GLRB, MROH8, HDHD3, PTPN1, MN1, IAH1, GASK1B, IRS2, ERMP1, VPS4B, DNAI3, SALL4, STAT1, WWTR1,
GSTZ1, BAIAP2, ZP1, COL4A4, BORCS8-MEF2B, KRT7, ADAMTSL4, PTP4A3, BMP4, INHBB, SCAMP5, RP4-583P15.14, ZNF862, RPS28, TLK1, RHOQ, INSR, SYT14, CTSF, ASAH1, TSPAN4, KBTBD7, RDX, ITIH3, TNS2,
SESN1, NAP1L5, NPIPB6, CPT2, SHLD2, UNC5B, SRRM3, FRY, NPTN, CHLSN, PCDH1, RBM38, TEX22, WNT2B, CCDC3, SHC2, CYP4V2, C1orf53, FCGRT, SECISBP2L, TPPP3, ANXA10, ELN, ZBTB20, PMVK,
NUPR1, CPLANE2, PLSCR4, COMMD5, MFAP4, NACC2, ADAMTS8, HLA-DOB, SH3TC1, NRBF2, HSPB8, TAMALIN, SLC35F6, TMED5, PRR5, EBI3, SLC35B3, THAP5, D2HGDH, ADAMTS14, PPP4R3B, ABCA4, DECR2, RPS4X, METTL15,
EFNA1, FGF9, C1orf198, MMP11, MGAT4B, MIB1, PNMA8A, ULK1, CREBRF, PTK2B, FAS, PRSS27, RP11-453E17.4, ZNF528, CSGALNACT1, UBE2W, HAPLN1, FAM3C2P, ARHGEF3, ALDH1L2, ADAMTS13, FNDC3A, RP11-20I23.1, TTC12, EML4,
PLAC8L1, CFH, MST1, ZDHHC20, DUXAP9, HHAT, TASP1, SULF1, SESN2, ADAP2, PSAT1, MFAP3, METTL23, PSEN1, WNT2, IRAK1, AP3M1, SNHG32, NPC1, PIDD1, GOLGA8N, RO60, AMMECR1, ARSK, ERBB3

Down-regulated or lower (250):
ABHD2, ABLIM3, AC007906.1, AC107081.1, ACLY, ACOX1, ACTG2, AFTPH, ALDH1B1, ANKRD18B, ANKRD20A5P, AP000275.65, ARHGAP11A, ASAP1, BAALC, BDKRB1, BIRC3, BIRC5, BRIP1, BTN2A2, BUB1, BUB1B, C12orf75, C18orf54, CAMK1G,
CCDC136, CCNA2, CCNB1, CD68, CDC42EP3, CDCA2, CDK1, CDK15, CDK2, CDK6, CDS2, CENPA, CENPE, CENPI, CGGBP1, CHIC1, COPRS, CORO2B, CSRP1, CTSS, DCTN5, DDAH1, DDHD2, DIRC3, DLC1,
DOCK5, DPF3, DRP2, DTL, DUSP10, E2F1, EBP, EID2, EIF3K, ELK3, ELL2, ELOVL6, ENTPD7, ETS1, ETV4, EXO1, EXTL3, FAM222B, FAM47E-STBD1, FANCA, FANCB, FANCI, FBXO34, FEN1, FIGN,
FMNL3, FOXM1, G0S2, G3BP1, GABRB1, GALNT10, GDF11, GID8, GJC1, GLE1, GLIPR1, GPR180, GPSM2, GPSM3, H2BC8, HASPIN, HBE1, HELLS, HIPK2, HMGB3, HMMR, HS2ST1, HTR1B, IDS, ILK,
IPPK, IQGAP3, IRAK2, IRS1, ITGA1, ITGB1BP1, ITGB3, KATNAL1, KIAA0408, KIF14, KIF18A, KIF2C, KIF3C, KIF4A, KIF5A, KLF12, KNL1, KNSTRN, LIPA, LMNB1, LMOD1, LOC102723475, MADD, MB21D2, MECOM,
MED21, MICAL2, MKI67, MPP4, MYBL2, MZT1, NAV1, NCAPH, NDC80, NEDD4, NEK2, NFE2L3, NHSL2, NLRP3, NPTX1, NR2F2, NREP, NRP1, NUF2, OGFRL1, OIP5, OPHN1, OR10W1, OR14A2, OR4F28P,
OR51M1, OSBPL1A, OXR1, P3H2, PDZK1, PELO, PGM2, PHLDA1, PIGCP1, PLK4, PNP, POLQ, PPIF, PPP1R12B, PPP2R3A, PRC1, PRKAR2A, PRLR, PSG11, PTPRE, PTPRJ, PTTG1, RAB3B, RAP1GAP2, RAPGEF4,
RETREG2, RFC5, RIMS2, RP1-152L7.5, RP11-113D6.10, RP11-1223D19.1, RP11-274J7.3, RP11-297K7.1, RP11-460N11.2, RP11-474D14.2, RP11-500M8.7, RP11-574F21.3, RP11-603J24.9, RPA2P1, RPL13AP17, RPSAP52, RRM2, RTTN, RUBCN, SACS, SAMD3, SASH1, SCARA3, SGTB, SH3PXD2A,
SHROOM3, SIRPA, SKA2, SLC25A12, SLC35F3, SLC38A2, SLC41A2, SMAD3, SMIM3, SNAPC3, SNTB2, SNX25, SPAG5, SPC24, SPOCD1, SPTLC2, SSH1, ST6GALNAC5, STX1B, SYTL2, TACC1, TBC1D9, TCF19, TCP11L1, TMED7-TICAM2,
TMEM265, TMEM33, TPX2, TRAFD1, TRAM2, TRBV12-4, TRBV5-8, TRBV7-9, TRIM24, TRIM6-TRIM34, TTLL7, UBASH3B, UBE2C, UBE2E1, USP13, VCAN, VEPH1, VOPP1, WDHD1, WDR54, WLS, WNT5A, XYLT1, ZNF215, ZNF318
